Gene set: CPC013 A549 24H-BRD-K97764662-10.0
Species: Homo sapiens
Database: Enrichr library LINCS L1000 Chem Pert
Set type: genes differentially expressed after treatment with a drug or compound
Resource: https://clue.io/

Up-regulated or higher (34):
ABL1, ARHGAP28, ASB4, BATF, CA12, CACYBP, CBFA2T2, CDK2, CFAP45, CHRDL1, CLPX, CLTA, CRISP1, DLGAP4, DNAJC9, DSG2, DTL, DUSP3, EP400, GHR, GMNN, GNB5, HMOX1, INTS9, ITGA10,
LHX1, NAXD, NCR1, NOTCH1, RAB11FIP2, RMC1, THRA, TRIM13, WWOX

Down-regulated or lower (6):
- ABCC6 (ATP binding cassette subfamily C member 6)
- ADCK2 (aarF domain containing kinase 2)
- CASP1 (caspase 1)
- FAM234B (family with sequence similarity 234 member B)
- PRR5 (proline rich 5)
- SNHG20 (small nucleolar RNA host gene 20)
